# BF-72-LI04_1uM

Organism: Homo sapiens
Source: Harmonizome dataset NIBR DRUG-seq U2OS MoA Box Gene Expression Profiles
Set type: drug perturbation
Association: gene-drug perturbation associations by differential expression of gene following drug perturbation
Measurement: gene expression by RNA-seq

Dose=1uM, CID 44327160, DP-IV) Inhibitors;DPP-IV;Dipeptidyl Peptidase IV (CD26 targeting DPP4 (Novartis, 44327160)

Increased expression (7):
- PQBP1 (polyglutamine binding protein 1)
- CST3 (cystatin C)
- GNA12 (G protein subunit alpha 12)
- CD59 (CD59 molecule (CD59 blood group))
- RASD1 (ras related dexamethasone induced 1)
- FBXW5 (F-box and WD repeat domain containing 5)
- DAD1 (defender against cell death 1)

Link: https://pubchem.ncbi.nlm.nih.gov/compound/44327160
